USP15
Homo sapiens, CM4AI KOLF21J CRISPRi Gene Perturbation Atlas, Harmonizome

Up-regulated genes (250):
ABLIM3, ACR, ADAMTS16, ADAP1, ADGRG3, AKNAD1, AKR7L, ALPG, ANKRD62, APLN, APOC2, ARG1, ASCL3, ASIC3, ASTE1, AVPR1A, B3GALT5, B3GNT8, BFSP2, BIN2, BTNL8, C11orf86, C2CD2L, C2orf42, CAD,
CCL5, CD38, CD48, CD59, CD99L2, CDH17, CDKN2A, CDKN2B, CELA3A, CFAP100, CFAP61, CGRRF1, CHRNG, CLASRP, CLCA2, CLCNKA, CLDN16, CLDN18, CLDN34, CLEC18A, CLEC18B, CLEC1A, CNGB1, CNTN6, CPB2,
CPHXL, CPZ, CRX, CSAG3, CXorf58, CYTH3, DAO, DES, DNAH9, DNAI2, DNAJC19, DNASE1L3, DORIP1, DPEP2, DPRX, DRD2, DUSP18, DUSP29, DYNLRB2, EEF1AKMT1, EFCAB3, EFHB, ENPP1, EPHA10, EVPLL,
EXOC1L, EXOC3L4, FAM162B, FAM229A, FARSA, FATE1, FCER1G, FEZF1, FGF10, FGF16, FGL2, FIGLA, FOXP3, GALNT15, GARIN1A, GARIN2, GH1, GJB5, GJD2, GOLGA6C, GOLGA8N, GPR101, GPR12, GPR50, GPR68,
GPR85, H2BC21, HCK, HES4, HIC1, HLA-DPA1, HMGCS2, HOPX, HPGDS, HSD11B1, HTR6, IGIP, IL2RB, ITK, KCNK7, KIAA1755, KLB, KLF1, KLHL41, LAMP3, LGI1, LOC101929614, LOC107986837, LRRC31, LRRC74A,
LSG1, LTBP2, LVRN, LY6L, MAFF, MAGEA12, MAJIN, MARCHF10, MARCHF7, MARCHF8, MATCAP2, MCCC1, MIGA2, MINK1, MKRN2OS, MMP3, MOXD1, MRPL40, MS4A13, MUC1, MYH13, MYZAP, NAA60, NEK1, NEUROD1,
NGFR, NIM1K, NR1H4, NRN1, NT5C1B, OCSTAMP, OOSP1, OR2B6, OR3A1, OR52E4, OR52E5, OR52H1, OXSM, PABPC4L, PAGE4, PCDH12, PCDHA7, PCDHB12, PCDHGB1, PGA5, PGM2, PITX2, PKHD1L1, PLCXD3, PLGLB2,
PLS1, PMIS2, PNOC, POLD1, POTEI, POU1F1, PRDM16, PRDM9, PRR18, PRSS21, PSKH2, PTGS1, PTPN7, PTPRH, PTPRM, PTX3, PVRIG, RASGRF1, RBIS, RBL1, RHCE, RHOXF2, RING1, RNF17, RPL3L,
RSPH4A, RSPO3, S100A5, SAAL1, SCNN1B, SDSL, SERPINB4, SFTPD, SGCG, SHISA7, SIM1, SLC22A16, SLC22A8, SLC25A34, SLC25A38, SLC5A9, SLX1A, SPATA31H1, SPEM1, SRPK3, SSTR4, ST6GALNAC1, SYCP1, TBL3, TBPL2,
TCHH, TEKTIP1, TENT5D, TM6SF1, TNNI1, TPPP, TRHR, TRIM60, TRIM74, TRMU, TRPC1, UBE2L5, UBE2U, UTP11, VCF1, VWA3A, VWA7, VXN, WDR70, WNT4, ZAN, ZBTB6, ZMYM6, ZNF441, ZNF880
